BTNL2
Homo sapiens, Harmonizome dataset LINCS L1000 CMAP CRISPR Knockout Consensus Signatures

butyrophilin-like 2.  (NCBI Entrez Gene Database, 56244)

Link: https://ncbi.nlm.nih.gov/gene/56244
Set type: gene perturbation
Association: gene-gene associations by differential expression of gene A following perturbation of gene B
Measurement: gene expression by L1000 assay

Increased expression (250):
DNAJA3, HAL, CSTA, AK4, HBB, ORC1, EMX2, BPHL, TYRP1, CXCL12, KRT5, ARG1, ARNT2, LMO2, C7, DCXR, COPS7A, PAH, TNNT1, FBXO11, FGFR3, NRGN, ALDH6A1, COLEC11, TMEM45A,
TIMM22, SPRED2, PPBP, TMSB15A, DLK1, SCGB2A1, PRKAR2B, TNFSF10, DAXX, PEG3, RLIG1, CLDN10, GPX1, SLC12A1, STK10, DHTKD1, ADH1B, PLPBP, ARPP19, TFPI, G6PC1, OLFM1, PDE4B, PPP1R3C, DYNLT1,
RAD54B, FCER1A, TFAP2C, BCL11A, GRAMD1C, GFRA1, AFM, PLEK, H1-10, C1orf115, RPS5, CYB5A, MSMO1, PEA15, DIRAS3, RPS14P3, GSTO1, PLG, SLC38A4, ID4, ANKRD46, GSTA1, RIPOR2, AGTR1, DPYS,
GEMIN2, KRT13, AQP3, PTPRZ1, PRKD3, CALML5, FABP7, PHB2, NPY1R, RPA3, FXYD6, ATRAID, HPD, AQP9, BHMT, SLC2A2, ALPL, EIF5A, CPB2, RPL36, CLC, RAB38, NPTX2, KRCC1, CD40,
PRDX3, UMOD, FBXO5, ANGPTL3, MAP3K7CL, PCLO, PDE2A, PRG2, MB, ASF1B, PPP2R3C, GATM, GLUD1, IGFBP2, RNF144A, ALB, JADE3, RAD51AP1, RNASE1, ARHGAP29, PLAT, BCL2A1, LYVE1, PBX1, NSG1,
CHCHD2, ZDHHC6, FMO1, ITGAE, OXTR, IMPDH2, MYBPC1, RNGTT, GSTM3, SLC2A4RG, RNASEH2A, OIP5, GANAB, ESR1, STATH, MECOM, CPVL, CYP4A11, CSF2RB, SLC17A1, BET1, PLIN2, BEX3, SLC5A6, ALDOB,
SDC1, HAX1, GUCY1B1, KRT6A, CRP, PIPOX, SCUBE2, GLO1, KIF18A, TMA7, KRT10, SELL, HILPDA, UGT2B28, CPS1, SERPINC1, NR1H4, ST3GAL6, SELENOW, ERLIN2, POLE2, GINS1, FMO3, VKORC1, SCGB1D2,
CXCL14, BCHE, KCNJ15, NME4, SLC25A11, ZBED8, ZNF204P, BNIP3L, LRIF1, DEFB1, CELSR1, ALDH8A1, NR2F2, MLANA, S100A2, MRPL49, SPARC, IDH2, EHHADH, S100A7, HPX, TCEAL9, PDZK1, CDC7, EFNB3,
F9, TDP1, SPC25, CRABP2, MS4A3, CD36, SLC17A3, SERF2, NPHS2, MATCAP2, MAT2B, MREG, ADRA2A, GPRC5B, ASF1A, EIF2S1, DUT, PJA2, PITX3, LSP1, TIMM17B, RCN2, TFR2, ADAT1, TMX1,
ATG5, TEX30, OSBPL8, EAF2, ACYP2, AOX1, CCDC198, YIPF4, FAM234B, MAGOHB, MOCS2, USP1, SALL2, TMEM38B, ACP3, UXT, RPP40, HMGN5, ADH1A, MNAT1, CDKN1B, BBOX1, EEF1A2, BIRC5, KNG1

Decreased expression (250):
CHAC1, HSPA1A, NEAT1, CTSZ, INHBA, POSTN, LEF1, HERPUD1, GOLGA8A, POU2AF1, CCN2, FN1, LCN2, ASNS, PCDH9, SFRP4, AKR1C2, PGGHG, GNA11, S100A10, NRCAM, CXCL13, BMP4, PCP4, GCNT3,
CEACAM5, CXCL8, REG1A, CDK5RAP3, ABHD2, CHGB, MMP1, BMP2, MXRA5, AKR1C1, G0S2, AMDHD2, NID2, CEACAM6, GPX2, TENT5A, ABCC3, SULF1, MGP, RELB, PLAAT3, AKR1B10, TGFBI, IRS1, MAF,
NBPF10, GAS6, AOPEP, CTSL, NELL2, NR4A2, CCL2, CDKN1A, LAMB3, INPP4B, MUC13, LXN, SLC38A1, HBEGF, PLBD1, S100A11, MICAL2, TAX1BP3, ANKRD10, FBLN1, SLC35D1, ALDH1A1, SOX9, MZB1, CST1,
CDH17, SPATS2L, SUSD6, BGN, CYTH1, KRT18, PARP12, ANKRD11, CHST2, GSN, MET, CALCA, MAN1C1, SNRNP70, TARS1, COL16A1, TSPAN8, MX1, YBX3, RHOBTB3, CEACAM7, CD14, MICAL1, SERINC5, ANGPTL4,
PLXND1, SMAD7, SLC7A11, NT5E, C1QB, HEPH, SPATA20, GREM1, MAGEA1, HSPB8, ASS1, SYNE3, COL6A3, FAM50A, OLFM4, C3, SNAP25, CDA, TXNRD1, H2BC12, PIM1, MIR22HG, SLC46A3, GABRE, KMT5B,
TFF3, SKIC2, PMEPA1, INPPL1, CD3D, PHACTR2, GALNT2, TRH, ITGA6, IER5, PLAU, SPINK1, CD177, SPOCK1, NEFH, ARL4A, UCHL1, DYNLL1, ANKRD36, MED13, ACTC1, MAP7D1, IGFBP6, KLK11, LGALS4,
MICALL2, ID3, EGR2, ANGPT1, CTPS1, NAMPT, EPS8L3, JMJD6, GALC, LTF, EFHD2, CNPY3, CUX1, PLK2, CD55, SLC36A1, RCAN2, TNFAIP3, CCL4, TM4SF1, CCNA2, CCND1, MARCHF6, EIF4G1, BSG,
HSPH1, SIK1, CD38, CXCR4, FZD2, STC1, RNF128, RARRES1, DSTN, PLAUR, MLLT11, CHI3L1, AEBP1, IGF2R, RSRC2, VIL1, LGALS8, VAMP1, IGHMBP2, TIPARP, TACC2, MAP7, GSDMB, SLC2A6, DACT1,
XIC, STEAP3, CD70, FMOD, PTPRE, PHLDA2, SLC26A2, EPS8L2, CXCL9, MAPK8IP3, PPIC, SLIT2, LIF, THBS4, FOSB, FOXD1, BAG2, MS4A6A, SEMA3B, AKAP17A, HMOX1, KLF6, RAMP1, RASA4, MAPKBP1,
NOTCH1, PRSS23, PDE4D, SSX1, COL5A2, NADSYN1, RRAGC, EIF4G3, SLC1A3, PRSS3, CALCB, EGR1, SIRT3, XAF1, RSRP1, PPFIA1, GLA, MID1, MYC, COL1A1, NACC2, CEL, ACTG2, CFB, PLAAT4
